Gene list: BRD-K59437706
Species: Homo sapiens
Database: Harmonizome dataset LINCS L1000 CMAP Chemical Perturbation Consensus Signatures
Set type: small molecule perturbation
Association: gene-small molecule associations by differential expression of gene following small molecule perturbation
Measurement: gene expression by L1000 assay

Increased expression (261):
RPS21, MGST3, UQCRQ, DPF3, SCAMP5, SNRPF, NEUROD6, RIMS3, IFT27, HAND2-AS1, ATP2B3, EIF4EBP1, FCGRT, PAMR1, ATP6V1D, LGMN, GPA33, NTAN1, ZER1, PARM1, LYVE1, CCDC15, CLCA1, EAF2, MSRA,
PSMB6, CCR1, RPL6, CHGA, ZG16, MYOM2, SV2A, BAIAP3, PRKAR2B, TCEAL9, RENBP, BEX1, SSX2IP, PADI2, TMSB15A, RAB3A, NDUFAB1, IGFBP5, MAPK10, BEST2, LY96, POLR1F, DNASE1L3, FPR3, GUCA2A,
UQCR11, SLC8A2, DHDDS, CAND1, NR2E1, SIGLEC7, MGAT4A, AKR1A1, IL1R2, MRPL36, CRELD1, PDE6D, NDUFA1, CA4, MS4A4A, ATOH1, RPS15A, HMGA2, TOMM22, RPS3A, EDEM3, ATP5MF, FAM163A, LRIF1, HDAC2,
MAX, EML4, ATP5PF, CYP19A1, PLD1, FCGBP, PHOX2B, HPGDS, FOLR2, MAOA, TRHDE, GABRA1, SNN, ZNF286A, TNFRSF11A, POLR2F, RNF7, PGGT1B, ELAVL4, MANBA, SLC12A3, DOP1B, MEP1B, GIPC2, C1orf54,
TYROBP, MMP11, RER1, SPRING1, SUCLG1, TRAF6, IQGAP2, RNF130, NDUFB1, COX5B, GET1, IGF2BP2, BSN, SELENOW, JAKMIP2, BMX, FCER1G, CDX1, MUC2, RPS6, COXFA4, PGCKA1, SNCB, RNASEL, TUBA8,
PLA2G4C, DOC2A, CYB5A, MPO, CCRL2, COX17, NDP, SDHB, MAGEH1, RNASE3, SLC7A9, GABRD, CD28, MRPS22, ICOSLG, PEG3, CPED1, PFKFB2, WHR1, RPA3, TM6SF1, TMCO1, NDUFB11, SLC30A3, AIF1,
GID8, MDH1, RPL28, CPEB1, CDHR2, CDKN1C, PSMB7, GMCL1, MS4A3, RETN, MAPT, C1QB, CAMK2A, CACNG3, RBX1, TRIB2, TEX15, OLFM1, PTRH2, KIAA1549L, ZC3H7B, PSMD8, SPINK4, CCK, CNTRL,
BMP8A, CTSG, SIVA1, PIGR, MRPL35, MS4A6A, SKAP2, SNRPD2, CRYAA, CEP43, STMN2, RHOH, TSPAN3, ATP5PD, GDPD2, RALGDS, MS4A12, GASK1B, SLC4A4, NAB2, EIPR1, WASF1, DHRS7, GABRB1, SERPINF1,
PNP, LSM7, EFNA3, A2M, ABHD6, REEP2, P2RX4, AAK1, SLC17A7, NCKAP1L, NDUFB3, KHSRP, CA7, KCTD20, RASGRP2, MIS12, VIP, ANXA6, CHP2, GCG, KCNQ1, SIRT4, ADAP1, ADTRP, COX4I1,
OSTF1, MRPL40, UBE2M, CAMK2N1, HOXA4, NTSR1, XPNPEP2, ADRB3, HAO2, CREB3, KCNN1, SEC61G, HIF3A, PHYHIP, TMEM158, CNR2, SLC39A9, MNDA, PTGS1, MARCHF3, DPF1, TZMP1, RSL1D1, MEX3D, TIMM10,
SH2B3, SLC25A40, UFD1, EYA3, PCDH7, BAALC, CALU, GABARAPL2, LAMTOR5, DEFA4, HPCAL1

Decreased expression (279):
CTCF, UBE4A, SPTLC3, PLSCR2, HOXC13, SMAD2, EML3, RPS2, NGF, TOMM34, GRIA4, ACVR1, CHAD, AMOTL2, RABGGTA, TBL1X, HMBOX1, TSKS, MATN3, KERA, DRAP1, SLAMF1, CRTC3, TNK1, TPM1,
GRIK4, SZT2, BICRAL, FBXO22, ACAN, GALE, DOCK9, LCN1, LRAT, BLTP3B, ANP32B, HTR2C, ABCC2, ZMPSTE24, CD19, HOXC10, OBP2A, MET, DDB2, GUCY1A2, TAP1, BTBD18, CNMD, TXLNA, NR3C1,
PRSS21, SEMA3D, CSNK2A2, DRICH1, PNPLA4, CRIM1, THSD4, LRPAP1, VGLL3, BICC1, AKR1C1, IMPG1, CAPZA1, CUEDC1, GABRR1, ZNF81, GPR75, AKR1C2, BCL2L1, SPOCK2, EOGT, ITGBL1, QPCTL, KCND1, MBD1,
TRPM2, CNOT7, TNFSF11, IL2, SLC11A2, BRDT, NKX3-1, CSE1L, THBS4, CPS1, RPL37, WNT3, ZNF783, ZNF613, RSAD1, PSME3, CD8B, PIEZO2, NUP93, FBLN2, RPL4, ARHGAP1, ADGRG2, HNRNPR, FOXA2,
GNGT1, BTF3, DDX4, TSSK1B, HNRNPA2B1, TNFRSF10B, AFAP1, ARFGAP2, BGN, COL9A1, IRX5, SLC16A5, ELN, NEUROG1, HNRNPD, WWC3, SCARA3, GLP2R, NYNRIN, TMEM212, NEK1, ZMYND8, TRIM26, CDR1, CFB,
PKP4, VTN, EDIL3, KRT7, MMP27, BMP1, KRT18, USP19, IL4, MGAT5, FAM168A, SDC4, ADARB1, PDE10A, FBXW10B, ARHGEF12, RELN, CLOCK, LLPH, DKC1, LY6G6D, GPR171, GNAT1, LINC00588, CCDC102B,
ZNF506, LBR, OTUD4, SLC4A2, PRB3, HERC3, EPHA2, ZNF157, ACBD4, BCAT2, IL3, SMNDC1, NTN3, TCEA1, MPIG6B, SLC68A1, PIWIL2, GADD45A, SEMG2, SCRN1, ZNF562, OTOF, INTS9, STATH, DAB1,
ENTPD6, COL16A1, MTIF2, NDE1, CPLANE1, HIGD1B, RPL37A, HAVCR1, CORIN, RPA1, REC8, ZNF492, SH2D4A, MDC1, ZIC4, CSN2, TSBP1, KCNH6, ITIH3, NRIP2, QRICH1, PTGES, PRDM5, ACOXL, NFATC1,
TBL1Y, MAP4K1, SLC16A4, AGMAT, ERAP1, GTF2IRD1, MAGEB3, GALR1, CCDC40, EPHA7, ZBTB20, PTGER1, PARP3, SMIM14, VHL, GOLPH3, IL20RA, IFNG, PIP, SOX12, WWP2, PDE6B, ELAC2, MTMR7, CACNA1C,
TECPR2, PGGHG, FAM186A, SEMG1, IL27RA, XYLT2, F7, ASIC1, RRBP1, ZNF334, COLQ, SIX2, TLE6, RAB40A, RARB, KEAP1, RNF32, IKZF3, MEAK7, CDK5RAP1, TRIM8, TRIP13, USH2A, STAT4, PABPC3,
NACA4P, DHRS1, STK3, HDGF, MYO3A, SP140, KIF3B, FRMD4B, MAU2, CYSLTR1, CYP7B1, APEH, GNPTAB, CEP164, TFCP2, OR2F1, DYM, SIX1, SMURF1, ZNF41, PTPN14, WWP1, ROBO1, LUC7L2, RPL19,
FHIP2B, TNS3, FBXW4, LINC00667
